Gene set: CPC004 PC3 6H-ag 957-10.0
Species: Homo sapiens
Database: Enrichr library LINCS L1000 Chem Pert
Set type: genes differentially expressed after treatment with a drug or compound
Resource: https://clue.io/

Up-regulated or higher (53):
- ACSL5 (acyl-CoA synthetase long chain family member 5)
- ADH5 (alcohol dehydrogenase 5 (class III), chi polypeptide)
- AKAP13 (A-kinase anchoring protein 13)
- AKAP8L (A-kinase anchoring protein 8 like)
- ALDH6A1 (aldehyde dehydrogenase 6 family member A1)
- APOE (apolipoprotein E)
- ARHGAP12 (Rho GTPase activating protein 12)
- ARL2BP (ARF like GTPase 2 binding protein)
- ATP9B (ATPase phospholipid transporting 9B)
- BAZ2A (bromodomain adjacent to zinc finger domain 2A)
- BSPRY (B-box and SPRY domain containing)
- C5 (complement C5)
- CAST (calpastatin)
- CDK13 (cyclin dependent kinase 13)
- CEP104 (centrosomal protein 104)
- CIB2 (calcium and integrin binding family member 2)
- DICER1 (dicer 1, ribonuclease III)
- DTL (denticleless E3 ubiquitin protein ligase adapter)
- EDA (ectodysplasin A)
- EPHX2 (epoxide hydrolase 2)
- FN1 (fibronectin 1)
- GDI2 (GDP dissociation inhibitor 2)
- HSP90B1 (heat shock protein 90 beta family member 1)
- HSPH1 (heat shock protein family H (Hsp110) member 1)
- IER3 (immediate early response 3)
- IFI44L (interferon induced protein 44 like)
- IFNA2 (interferon alpha 2)
- IGHM (immunoglobulin heavy constant mu)
- ITIH3 (inter-alpha-trypsin inhibitor heavy chain 3)
- LIMCH1 (LIM and calponin homology domains 1)
- MELK (maternal embryonic leucine zipper kinase)
- MYLK (myosin light chain kinase)
- NR0B1 (nuclear receptor subfamily 0 group B member 1)
- NR0B2 (nuclear receptor subfamily 0 group B member 2)
- NREP (neuronal regeneration related protein)
- PHGDH (phosphoglycerate dehydrogenase)
- PLSCR2 (phospholipid scramblase 2)
- PLXDC1 (plexin domain containing 1)
- PLXNA1 (plexin A1)
- PTK2B (protein tyrosine kinase 2 beta)
- PTMA (prothymosin alpha)
- RFPL2 (ret finger protein like 2)
- RFX1 (regulatory factor X1)
- SLC27A3 (solute carrier family 27 member 3)
- SLC29A1 (solute carrier family 29 member 1 (Augustine blood group))
- SMC1A (structural maintenance of chromosomes 1A)
- SPPL2B (signal peptide peptidase like 2B)
- SRGN (serglycin)
- TSR3 (TSR3 ribosome maturation factor)
- UBE2C (ubiquitin conjugating enzyme E2 C)
- VIPAS39 (VPS33B interacting protein, apical-basolateral polarity regulator, spe-39 homolog)
- WDR26 (WD repeat domain 26)
- ZNF586 (zinc finger protein 586)

Down-regulated or lower (24):
- ADCY9 (adenylate cyclase 9)
- ADRB2 (adrenoceptor beta 2)
- AFF1 (ALF transcription elongation factor 1)
- AKR1C1 (aldo-keto reductase family 1 member C1)
- ANAPC5 (anaphase promoting complex subunit 5)
- ARPC2 (actin related protein 2/3 complex subunit 2)
- ATG9A (autophagy related 9A)
- BHLHE40 (basic helix-loop-helix family member e40)
- BMAL1 (basic helix-loop-helix ARNT like 1)
- CCL5 (C-C motif chemokine ligand 5)
- CD44 (CD44 molecule (IN blood group))
- CHN2 (chimerin 2)
- CLEC1B (C-type lectin domain family 1 member B)
- CREB3L1 (cAMP responsive element binding protein 3 like 1)
- DAXX (death domain associated protein)
- DDB1 (damage specific DNA binding protein 1)
- DDX3X (DEAD-box helicase 3 X-linked)
- EHMT1 (euchromatic histone lysine methyltransferase 1)
- HCN2 (hyperpolarization activated cyclic nucleotide gated potassium and sodium channel 2)
- LHCGR (luteinizing hormone/choriogonadotropin receptor)
- MAPKAPK2 (MAPK activated protein kinase 2)
- NPRL2 (NPR2 like, GATOR1 complex subunit)
- NUS1P3 (NUS1 pseudogene 3)
- RECK (reversion inducing cysteine rich protein with kazal motifs)
